# Piclamilast-17 mg/kg in CMC-Rat-Heart-3d

Organism: Rattus norvegicus
Source: Enrichr library DrugMatrix
Set type: genes differentially expressed in rat or human cells and tissues after a compound
Resource: https://ntp.niehs.nih.gov/drugmatrix/

Up-regulated or higher (313):
Abra Abtb2 Ackr3 Acsl1 Acta1 Acta2 Actn2 Adamts1 Adra1b Adsl Agl Auh Ak3 Aldh6a1 Anapc11 Anp32a Anxa5 Apoo Aqp7 Arf4 Arf5 Arid2 Arl6ip5 Arl8b Armc10
Atad1 Atp5f1c Atp5f1d Atp5mc1 Atp5mf Atp6v0b Bach1 Bag3 Baiap2 Bfar Bhlhe41 Bsg Btg2 Bzw1 C1qbp Canx Card19 Casq2 Cavin3 Ccdc47 Ccn2 Ccng1 Cct2 Cd1d1 Cd36
Cd63 Cdc42 Cdc50a Cdk19 Chpt1 Cipc Cisd1 Ckm Clta Clu Col6a3 Coq7 Cox14 Cox15 Cox5a Cox6a2 Cox8b Cryab Cs Csrp3 Cstb Ctsh Cxxc5 Cycs Cyp4b1
Decr1 Degs1 Depp1 Dnajb6 Dnajc8 Dram2 Dusp2 Dusp7 Echs1 Eef1b2 Eef1g Ehd1 Eif3g Eif4a1 Eif4ebp1 Eif5 Emc2 Emc3 Ephx1 Etfb Ets2 Fabp4 Fam111a Fam162a Fech
Fgf1 Fhl1 Fitm2 Fkbp5 Fos Fth1 Fundc1 Fyttd1 Gadd45a Gatad2b Gbe1 Gda Gdi2 Glul Got2 Gpc1 Gpcpd1 Gpihbp1 Hddc3 Herpud1 Hmga2 Hmgb1 Hmgn1 Hprt1 Hspb7
Hypk Id1 Id3 Idh3a Idh3g Igfbp6 Isg20l1 Itgb1 Ivns1abp Junb Kansl2 Klf4 Kmt5c Lamp2 Lamtor2 Ldaf1 Ldhb Lgals1 Lgals3 Lmcd1 LOC120101643 LOC690109 Lrrfip1 Lypla1 Lyz2
Map2k1 Mcl1 Med1 Mfge8 Mgat3 Mgp Mrpl42 Mrpl43 Mrps28 Mrps35 Mrps5 Mtch2 Mtpn Mtx2 Myl3 Mylk3 Napa Ndufa10l1 Ndufa3 Ndufa5 Ndufaf8 Ndufs2 Ndufs6 Ngdn Nop10
Npm1 Nptn Nr0b2 Nr1d2 Oxa1l Pabir1 Pacsin3 Palm2akap2 Park7 Parm1 Pcbp1 Pcmtd1 Pde4b Pde4dip Pdk2 Pdk4 Pdlim1 Pdlim3 Pdp1 Pecam1 Pecr Penk Per1 Perp Pfkm
Plekha1 Plekhb2 Pln Pmpca Pnpla2 Podxl Pola2 Popdc2 Ppm1b Ppp1ca Ppp2ca Prkag1 Prkar1a Psenen Psma1 Psma4 Psma6 Psmb4 Ptgr1 Pth2r Ptpn11 Pxmp2 Rab11b Rab12 Rab21
Rab28 Rab4a Rac1 Rai14 Ramp2 Rapgef5 Rbbp7 Rbm3 Rbm8a Retsat Rgs5 Rhoa Rnasek Rnf10 Rnf5 Rock2 Rpl10a Rpl29 Rpl39 Rps11 Rps20 Rps3a Rps5 Rps7-ps20 Rps8
Rpsa Rraga RT1-Da Rtl8a S100a9 Schip1 Sec11a Sesn1 Sfr1 Slc25a20 Slc25a4 Slc2a4 Slpi Snrpb Snw1 Sod2 Spink8 Stard7 Stat3 Suclg1 Sult1a1 Dst Tacr1 Tceal8 Tcp1
Tcp11l2 Terf2ip Tgm2 Thada Timm23 Timm8a1 Tmed2 Tmem126a Tmod1 Tnfrsf12a Tomm20 Tpm4 Trim72 Trir Trnt1 Tsc22d1 Tsc22d3 Ttc7b Txnip Uba2 Ube2b Ubl4a Uqcc1 Uqcc2 Uqcrc2
Uqcrh Use1 Vamp2 Vamp5 Vps72 Wbp2 Xirp1 Ybx1 Ybx3 Ypel3 Ywhae Ywhag Zfx

Down-regulated or lower (287):
Abcf1, Acaa2, Acadl, Acadm, Acadvl, Adamtsl4, Adora3, Adprhl1, Adrb2, Afg3l2, Akt1, Akt2, Alas1, Alas2, Aldh3a2, Alpk3, Ank2, Ankrd10, Anpep, Araf, Arap1, Arhgap21, Atp2b1, Atp5f1a, Atp5mc3,
Babam2, Banf1, Bckdhb, Bckdk, Bmal1, Brd7, Btbd1, Bzw2, C20h6orf136, Cav1, Cavin2, Cbx6, Ccdc141, Ccnl1, Cd74, Cdc5l, Cggbp1, Chchd3, Chkb, Chst10, Churc1, Ciapin1, Clk4, Clns1a, Col4a5,
Col5a3, Copa, Cope, Cops4, Cops9, Coq3, Coq9, Cox18, Cox7b, Cpt1b, Csde1, Ctbp1, Ctdsp1, Dcn, Dctn5, Dek, Dennd2b, Dennd5a, Dhrs11, Dlat, Dlc1, Dnaaf9, Dnajc15, Doc2g, Dpp7,
Dsp, Dus1l, Dusp3, Dynll1, Dyrk2, Egln1, Ehd4, Eif4e, Eln, Emc10, Ephx2, Faap24, Fam98b, Fblim1, Fhl2, Flna, Furin, Fyco1, G0s2, Gja1, Glod5, Gpn1, Gpx3, Guk1, Hadhb,
Hcfc1r1, Hhatl, Hk1, Hltf, Hnrnpm, Hopx, Hrc, Hrg, Hspa5, Hspa8, Hspe1, Ibsp, Igfbp5, Immt, Inpp5a, Irf2bpl, Irf7, Itm2c, Ivd, Kcnt1, Kdelr2, Kgd4, Kmt2b, Lamp1, Ldha,
Ldhal1, Lgals3bp, Lix1l, LOC100125365, LOC100910973, Lrpprc, Lrrc4b, Ltbp4, Macrod1, Maf1, Mag, Map3k12, Map4k3, Marcks, Mavs, Mccc1, Mcrip2, Mef2a, Miga2, Mims1, Mlip, Mmp15, Mrfap1, Mrpl52, Mrps24,
Mtarc2, Myadm, Nap1l4, Ndufb5, Ndufb8, Ndufs7, Ndufv2, Nedd8, Nek7, Nit2, Nlgn2, Nme2, Nnt, Nrep, Nudt18, Obscn, Ola1, Otud4, Pacc1, Pcca, Pcmtd2, Pcsk6, Pdia3, Pgam1, Pgk1,
Phldb1, Phpt1, Pitpnb, Pkdcc, Pklr, Pkp2, Pla2g5, Plat, Plcg1, Plec, Plpp3, Plxnd1, Pnrc1, Polr2f, Ppif, Ppp1r18, Ppp1r3c, Prp2, Prph, Psmb3, Psmb7, Psme1, Rack1, Rangrf, Rbis,
Rbpms2, RGD1561181, RGD1564906, Rhot1, Rmi1, Rnpep, Rpl10, Rpl12, Rpl6, Rps15, Rps19, Rps6, Rrad, Rsad2, Samm50, Scn7a, Sdcbp, Sdhb, Sdhd, Selenof, Selenop, Serbp1, Sert1, Shank3, Slain2,
Slc12a7, Slc38a2, Slc4a3, Sln, Sltm, Smad5, Smpd1, Snapin, Snn, Sparc, Sparcl1, Spcs3, Spop, Sptbn1, Ss18, St3gal6, St6galnac2, Strip1, Strn4, Stt3b, Sugp2, Sulf2, Tfam, Tfrc, Timm10,
Timm13, Tjp1, Tle5, Tln1, Tmcc2, Tmem134, Tmem14c, Tmem223, Tmem38a, Tmem41a, Tmem82, Tmpo, Tnni3, Tnni3k, Tns1, Tpm1, Tppp3, Tpt1, Trak1, Trak2, Trappc2l, Trim35, Tspan3, Tuba1b, Tubb4b,
Txn1, Ubr5, Urod, Uso1, Vdac3, Vegfa, Vim, Wsb2, Xpo7, Ythdf3, Ywhah, Zfp142
